Organism: Mus musculus
Source: Enrichr library HDSigDB Mouse 2021
Set type: gene signatures collected for Huntington's disease research
Resource: https://www.hdinhd.org/

Genes (221):
Abracl, Acad12, Akap8, Amotl2, Apc2, Aplp1, Arel1, Arhgap26, Arhgdib, Arl5c, Arsg, Ass1, Bfar, Bin1, Bin2, Brd4, Brdt, Bud23, Cacna1s, Cacna2d2, Cadm1, Caly, Capg, Capn11, Ccl3,
Cd180, Cd22, Cd274, Cd3e, Cd4, Cd68, Cd72, Cd99, Cdhr2, Celf4, Cep162, Cers4, Chst1, Coq10b, Cox4i2, Cox6a2, Crabp2, Creb5, Crlf2, Csf1r, Csrnp3, Cst7, Ctss, Cxcl11, Cyp46a1,
Dclre1c, Ddrgk1, Dgcr6, Dhx57, Dlec1, Dock3, Dvl3, Eef1a1, Ehmt1, Ep400, Epn3, Etfbkmt, Exosc2, Fabp3, Fam219a, Fat2, Fblim1, Fbxo39, Fgd4, Fhl3, Fhl5, Flot2, Foxn3, Ftsj1, Gab3,
Gas5, Glrx3, Gnaz, Gpr37l1, Gramd1a, Gtf2h5, Gxylt2, H2ac22, H4c2, Havcr2, Hbs1l, Hcar2, Hccs, Hes1, Hes7, Hexb, Hhat, Icam1, Il17d, Il1a, Ildr2, Inf2, Ints3, Itgax, Kcnj12,
Kcp, Kctd12, Kdm5a, Kdr, Khsrp, Klk8, Krt79, Krt85, Lrrc2, Ltb4r2, Ly9, Mafb, Mageh1, Map9, Mapt, Marchf3, Marchf9, Marveld1, Mknk1, Mlycd, Mpc2, Mrps14, mt-Atp8, mt-Co1, mt-Nd2,
Mydgf, Myh14, Myo18b, Naalad2, Nkd2, Nktr, Npr2, Nr5a1, Nrtn, Nsa2, Nt5c, Odc1, Ogfod1, P2ry12, P3h1, Padi2, Papola, Pbp2, Pcbp3, Pcdh1, Pdcd1, Pde2a, Pde6g, Pex14, Phtf1,
Pik3c2a, Pik3cd, Pkib, Plxna4, Pomc, Pou1f1, Ppp1r3b, Procr, Ptch2, Pts, Pvt1, Rapsn, Rbp3, Rdh12, Rilp, Rmnd1, Rnf216, Rpl32, Rps20, Rrm1, Ruvbl2, Rxrg, Scn8a, Sdc3, Sdsl,
Sec24b, Sec61a1, Selenop, Serinc3, Sertad2, Sim2, Slc28a1, Slc45a3, Slc6a16, Smarcb1, Smim31, Smyd1, Snrpc, Snrpd1, Snx13, Sstr5, St14, Syne4, Taf1d, Tars2, Tceal9, Tex44, Tgfbr1, Th, Thy1,
Tmc8, Tmed5, Tmem54, Tmem91, Tmsb4x, Tnfaip2, Tnfrsf14, Tnfsf12, Tnfsf13b, Tnfsf9, Tpsb2, Tuba4a, Tulp2, Ucp3, Vegfa, Vps13b, Xylb, Zcrb1, Zfand6, Zfhx3, Zfp36

Gene set: Aged Microglia-Enriched Genes In Mouse Cortex PMID23954174
Study: PMID:23954174
